Gene set: LJP005 SKBR3 24H-CP466722-1.11
Species: Homo sapiens
Database: Enrichr library LINCS L1000 Chem Pert
Set type: genes differentially expressed after treatment with a drug or compound
Resource: https://clue.io/

Up-regulated or higher (17):
CPE, CRABP2, CRISPLD2, CXCL3, CXCL8, GAS1, HCAR3, IDH1, IRS2, MAGEA3, MAGEA6, NLRP2, P3H2, PAN2, SPARC, SPON2, TFPI2

Down-regulated or lower (33):
ARG1, BAG3, BTBD3, CAPNS1, CCL2, CDS1, CLC, CLDN3, COX6B1, DDAH1, FCER1A, FXYD5, GATM, HSPB8, IFITM1, LDLRAD4, LGR5, LTF, LYZ, MAP7, ORM1, POLR2I, PSENEN, RHOB, RPS6KA1,
SLC27A2, ST3GAL5, STAT3, TACSTD2, TGFA, UGDH, YBX3, ZIC1
